Gene list: LJP006 BT20 24H-radicicol-1.11
Species: Homo sapiens
Database: Enrichr library LINCS L1000 Chem Pert
Set type: genes differentially expressed after treatment with a drug or compound
Resource: https://clue.io/

Up-regulated or higher (119):
- GPX3 (glutathione peroxidase 3)
- KLHDC10 (kelch domain containing 10)
- ADRB2 (adrenoceptor beta 2)
- ADD3 (adducin 3)
- SCGB1D2 (secretoglobin family 1D member 2)
- H2BC12 (H2B clustered histone 12)
- SMAD3 (SMAD family member 3)
- IL1RN (interleukin 1 receptor antagonist)
- GALC (galactosylceramidase)
- SCGB2A2 (secretoglobin family 2A member 2)
- ARMCX1 (armadillo repeat containing X-linked 1)
- CPE (carboxypeptidase E)
- GDF15 (growth differentiation factor 15)
- BAG3 (BAG cochaperone 3)
- CYP4F3 (cytochrome P450 family 4 subfamily F member 3)
- AKR1C1 (aldo-keto reductase family 1 member C1)
- SLC2A1 (solute carrier family 2 member 1)
- STK39 (serine/threonine kinase 39)
- TUFT1 (tuftelin 1)
- TRAK2 (trafficking kinesin protein 2)
- FGF13 (fibroblast growth factor 13)
- NMT1 (N-myristoyltransferase 1)
- MXRA7 (matrix remodeling associated 7)
- AURKA (aurora kinase A)
- GCLC (glutamate-cysteine ligase catalytic subunit)
- GLUL (glutamate-ammonia ligase)
- NT5DC2 (5'-nucleotidase domain containing 2)
- GOLGA7 (golgin A7)
- SLC2A10 (solute carrier family 2 member 10)
- HSPH1 (heat shock protein family H (Hsp110) member 1)
- EPCAM (epithelial cell adhesion molecule)
- CHN1 (chimerin 1)
- H2BC4 (H2B clustered histone 4)
- ATF5 (activating transcription factor 5)
- B3GNT1
- CTSL (cathepsin L)
- KAT6A (lysine acetyltransferase 6A)
- MME (membrane metalloendopeptidase)
- GPM6B (glycoprotein M6B)
- PLK1 (polo like kinase 1)
- SERPINA5 (serpin family A member 5)
- SLC7A11 (solute carrier family 7 member 11)
- PNMA8A (PNMA family member 8A)
- TMCO1 (transmembrane and coiled-coil domains 1)
- PLIN2 (perilipin 2)
- ENPP2 (ectonucleotide pyrophosphatase/phosphodiesterase 2)
- DDX10 (DEAD-box helicase 10)
- PTGDS (prostaglandin D2 synthase)
- CXCL9 (C-X-C motif chemokine ligand 9)
- RYBP (RING1 and YY1 binding protein)
- GABARAPL1 (GABA type A receptor associated protein like 1)
- GPX2 (glutathione peroxidase 2)
- PER2 (period circadian regulator 2)
- FTH1 (ferritin heavy chain 1)
- DLK1 (delta like non-canonical Notch ligand 1)
- JMJD6 (jumonji domain containing 6, arginine demethylase and lysine hydroxylase)
- BANK1 (B cell scaffold protein with ankyrin repeats 1)
- FOLR1 (folate receptor alpha)
- FAM20B (FAM20B glycosaminoglycan xylosylkinase)
- ALDH3A2 (aldehyde dehydrogenase 3 family member A2)
- C1QA (complement C1q A chain)
- NPTX2 (neuronal pentraxin 2)
- BLNK (B cell linker)
- S100A8 (S100 calcium binding protein A8)
- TOB1 (transducer of ERBB2, 1)
- MBP (myelin basic protein)
- GPC3 (glypican 3)
- H2AC6 (H2A clustered histone 6)
- UGDH (UDP-glucose 6-dehydrogenase)
- SPARCL1 (SPARC like 1)
- CHI3L1 (chitinase 3 like 1)
- RAPGEF2 (Rap guanine nucleotide exchange factor 2)
- STK17A (serine/threonine kinase 17a)
- AUTS2 (activator of transcription and developmental regulator AUTS2)
- SLC6A14 (solute carrier family 6 member 14)
- SH3BP5 (SH3 domain binding protein 5)
- EGF (epidermal growth factor)
- TARP (TCR gamma alternate reading frame protein)
- DNAJA1 (DnaJ heat shock protein family (Hsp40) member A1)
- TWIST1 (twist family bHLH transcription factor 1)
- ATP1B1 (ATPase Na+/K+ transporting subunit beta 1)
- TMEM45A (transmembrane protein 45A)
- AKR1C2 (aldo-keto reductase family 1 member C2)
- UFM1 (ubiquitin fold modifier 1)
- TIMP3 (TIMP metallopeptidase inhibitor 3)
- CXCL13 (C-X-C motif chemokine ligand 13)
- CRYAB (crystallin alpha B)
- NAP1L2 (nucleosome assembly protein 1 like 2)
- DNTTIP2 (deoxynucleotidyltransferase terminal interacting protein 2)
- HSPB8 (heat shock protein family B (small) member 8)
- FASTKD5 (FASTK mitochondrial RNA regulator 5)
- COL1A2 (collagen type I alpha 2 chain)
- VCAM1 (vascular cell adhesion molecule 1)
- UCHL1 (ubiquitin C-terminal hydrolase L1)
- DNAJB1 (DnaJ heat shock protein family (Hsp40) member B1)
- ABHD4 (abhydrolase domain containing 4, N-acyl phospholipase B)
- SERPINI1 (serpin family I member 1)
- HSPA8 (heat shock protein family A (Hsp70) member 8)
- GPNMB (glycoprotein nmb)
- CLU (clusterin)
- MFAP3L (microfibril associated protein 3 like)
- DENND1B (DENN domain containing 1B)
- EPHX1 (epoxide hydrolase 1)
- BEX1 (brain expressed X-linked 1)
- SELENOP (selenoprotein P)
- GPX7 (glutathione peroxidase 7)
- PTN (pleiotrophin)
- C1orf54 (chromosome 1 open reading frame 54)
- C1QB (complement C1q B chain)
- CBR3 (carbonyl reductase 3)
- BRD2 (bromodomain containing 2)
- DEFB1 (defensin beta 1)
- AKR1C3 (aldo-keto reductase family 1 member C3)
- COL3A1 (collagen type III alpha 1 chain)
- COL6A3 (collagen type VI alpha 3 chain)
- AKAP8L (A-kinase anchoring protein 8 like)
- PTPRN2 (protein tyrosine phosphatase receptor type N2)
- SCGB2A1 (secretoglobin family 2A member 1)
- H2BC5 (H2B clustered histone 5)

Down-regulated or lower (86):
- PSPH (phosphoserine phosphatase)
- RRAS2 (RAS related 2)
- PSIP1 (PC4 and SRSF1 interacting protein 1)
- CDK4 (cyclin dependent kinase 4)
- CD200 (CD200 molecule)
- THBS1 (thrombospondin 1)
- TPM2 (tropomyosin 2)
- MAFF (MAF bZIP transcription factor F)
- CEBPD (CCAAT enhancer binding protein delta)
- ID3 (inhibitor of DNA binding 3)
- ZFPM2 (zinc finger protein, FOG family member 2)
- MARCKSL1 (MARCKS like 1)
- IKBKE (inhibitor of nuclear factor kappa B kinase subunit epsilon)
- UNG (uracil DNA glycosylase)
- AMDHD2 (amidohydrolase domain containing 2)
- ACOT9 (acyl-CoA thioesterase 9)
- ACD (ACD shelterin complex subunit and telomerase recruitment factor)
- FXYD5 (FXYD domain containing ion transport regulator 5)
- TPM1 (tropomyosin 1)
- ADGRG6 (adhesion G protein-coupled receptor G6)
- VCAN (versican)
- EGFR (epidermal growth factor receptor)
- ID1 (inhibitor of DNA binding 1)
- TKTL1 (transketolase like 1)
- TM4SF1 (transmembrane 4 L six family member 1)
- PAFAH1B3 (platelet activating factor acetylhydrolase 1b catalytic subunit 3)
- IER3 (immediate early response 3)
- ADGRG1 (adhesion G protein-coupled receptor G1)
- SLC5A6 (solute carrier family 5 member 6)
- GALE (UDP-galactose-4-epimerase)
- PALLD (palladin, cytoskeletal associated protein)
- MBNL2 (muscleblind like splicing regulator 2)
- MTUS1 (microtubule associated scaffold protein 1)
- TIPARP (TCDD inducible poly(ADP-ribose) polymerase)
- PNP (purine nucleoside phosphorylase)
- DUSP1 (dual specificity phosphatase 1)
- CAVIN1 (caveolae associated protein 1)
- PRKCD (protein kinase C delta)
- FHL2 (four and a half LIM domains 2)
- INHBA (inhibin subunit beta A)
- AREG (amphiregulin)
- FAM216A (family with sequence similarity 216 member A)
- GFOD1 (Gfo/Idh/MocA-like oxidoreductase domain containing 1)
- CCN2 (cellular communication network factor 2)
- TOX3 (TOX high mobility group box family member 3)
- COL9A3 (collagen type IX alpha 3 chain)
- SRI (sorcin)
- ITM2A (integral membrane protein 2A)
- CDC45 (cell division cycle 45)
- PPARG (peroxisome proliferator activated receptor gamma)
- RFX5 (regulatory factor X5)
- ISG15 (ISG15 ubiquitin like modifier)
- RHOB (ras homolog family member B)
- JUNB (JunB proto-oncogene, AP-1 transcription factor subunit)
- ETHE1 (ETHE1 persulfide dioxygenase)
- JUN (Jun proto-oncogene, AP-1 transcription factor subunit)
- LPL (lipoprotein lipase)
- PLCB3 (phospholipase C beta 3)
- NFIB (nuclear factor I B)
- RBPMS (RNA binding protein, mRNA processing factor)
- SFRP4 (secreted frizzled related protein 4)
- GATA3 (GATA binding protein 3)
- SERPINE2 (serpin family E member 2)
- SERPINE1 (serpin family E member 1)
- TFPI2 (tissue factor pathway inhibitor 2)
- MYH11 (myosin heavy chain 11)
- C3 (complement C3)
- OAS3 (2'-5'-oligoadenylate synthetase 3)
- PRIM1 (DNA primase subunit 1)
- AEBP1 (AE binding protein 1)
- ANXA3 (annexin A3)
- IGFBP6 (insulin like growth factor binding protein 6)
- CCN1 (cellular communication network factor 1)
- TAX1BP3 (Tax1 binding protein 3)
- FOXF2 (forkhead box F2)
- ALDH1A3 (aldehyde dehydrogenase 1 family member A3)
- HEG1 (heart development protein with EGF like domains 1)
- SVIL (supervillin)
- MGP (matrix Gla protein)
- MX1 (MX dynamin like GTPase 1)
- ITGA6 (integrin subunit alpha 6)
- CAD (carbamoyl-phosphate synthetase 2, aspartate transcarbamylase, and dihydroorotase)
- CD24 (CD24 molecule)
- PMEPA1 (prostate transmembrane protein, androgen induced 1)
- L1CAM (L1 cell adhesion molecule)
- SERPINB6 (serpin family B member 6)
